LJP006 MCF7 24H-GDC-0941-0.37
Homo sapiens, Enrichr library LINCS L1000 Chem Pert

Set type: genes differentially expressed after treatment with a drug or compound
Resource: https://clue.io/

Up-regulated or higher (113):
ABCC5, AMIGO2, ANK3, ANKRD10, ANXA4, APOD, APOE, AZGP1, BEX1, BNIP3L, BRD8, BTG1, CALCOCO1, CAMLG, CAST, CCDC28A, CCNG1, CCNG2, CD302, CD44, CDK5RAP3, CDKN1B, CEP57, CITED2, CRYBG1,
DDX3Y, DEPP1, DHRS2, EFNA1, EIF3F, EIF4B, EPS8, ERBB2, ERBB3, EVL, FOXN3, FOXO4, GATA3, GLUL, GPNMB, GPR137B, GRN, GSDMB, H2AC25, H3-3B, HBP1, HIGD2A, HLA-E, HMGB2, HMOX1,
HNMT, HNRNPD, HSD17B11, IGBP1, INPP4B, KDM3A, KIZ, KLHL24, LETMD1, LOC728855, MARCKS, MINDY1, MMP7, MTMR11, MTUS1, MVP, MXI1, MYLIP, N4BP2L1, NBR1, NOP53, NUPR1, ORAI3, PAN2, PCMTD2,
PERP, PIGP, PIK3IP1, PNRC1, POLR1D, PTEN, PTGER4, RB1CC1, RFX5, RGS10, RGS5, RPS4Y1, SELENOP, SERPINF1, SGK1, SH3BGRL, SLC2A10, SLC38A2, SMPDL3A, SNHG32, SOCS2, SOX4, SPSB3, ST6GALNAC2, SULT1A1,
SYF2, TBX3, TGFBI, TMT1A, TNFSF10, TPP1, TSC22D3, TXNIP, VPS13C, WDR45, WDTC1, YPEL5, ZNF277

Down-regulated or lower (69):
ACOT7, AGT, ATAD2, BRCA1, CA2, CCNE2, CCT2, CDC42, CDC6, CKB, CREB1, CSE1L, DSCC1, DTL, EBP, EIF2S1, EIF5, ENO1, EREG, EXO1, FABP5, FAH, FASN, FEN1, FKBP14,
G0S2, GALE, GFAP, GINS1, GLRX2, H4C3, HELLS, HIGD1A, HSP90AA1, HSPD1, HSPH1, LAPTM4B, LMO4, LRIG1, LTF, MALL, MCM10, MELK, MRTO4, MYBL2, NLRP2, NQO1, ODC1, PHGDH, PNP,
POLE2, PPIF, PSMD14, RAB5IF, RANBP1, RFC2, SLC26A2, SLC7A5, SLN, SPP1, SRM, TFRC, TIPIN, TUBA4A, TUBB2A, TUBB4B, TUBB6, TUBG1, XIST
